# NTRK2_drugactivation_66_GSE20358

Organism: Homo sapiens
Source: Harmonizome dataset GEO Signatures of Differentially Expressed Genes for Kinase Perturbations
Set type: kinase perturbation
Association: gene-kinase associations by differential expression of gene following perturbation of kinase
Measurement: gene expression by microarray

Increased expression (300):
TSPAN3, CMTM6, DCTN3, CACNA1H, TFDP1, CNOT2, PHLDA1, MMS22L, LAPTM5, NTAN1, MATR3, CCNG1, HSPA14, WDR45B, WRNIP1, FPGS, SLC25A29, FAM227A, ZNF322, RALGAPB, COPB2, DYNLL1, FDFT1, ACAA2, TMEM184B,
STK39, TRAPPC13, KLF15, ITM2B, GLCCI1, NUP205, NOX1, CABLES2, SIRT5, ATP5F1A, HHEX, TMEM37, DPH7, HECTD3, MYO1C, MALSU1, TPRA1, EID1, ARHGEF26, DENND2D, ENO1, MDH1, VDAC3, PHF2, TXNDC12,
FBN1, PLAUR, TMEM87B, FGL1, UGP2, KLC4, DOCK1, OARD1, LAMP2, ZBTB35, PRTG, COL13A1, STOML2, CCNE2, BAIAP2L1, NUCB2, IFI30, FBXO33, COX18, PCYOX1, SARM1, PIK3C2A, PSMB2, CNIH1, PPP1CB,
VCF1, TMEM14C, YARS2, TECR, ZBTB41, IFNAR2, RAD21, TNFSF13, SYNDIG1, POGLUT1, TNC, FUNDC2, AGPAT2, PKD2L2, CTSS, FAM89B, ADNP2, GALP, TEX261, PPT1, PSPH, SLC50A1, RNPEP, HEXB, COX8A,
POLR3H, EPS8, LIN37, TSN, PSMC6, PTPA, ARHGEF40, YWHAE, GCSH, WDR13, RNGTT, BLVRA, CHCHD4, RAB3IL1, NUDT22, IRGQ, CLEC10A, ANAPC1, PARP8, SLC35E4, GBA2, RARS2, POLD4, COL3A1, XRCC5,
HSPA5, GPSM2, USP31, SRR, PPP2R5E, WDR77, NSFL1C, UBE2E3, ACSS2, DIP2B, CYC1, ENO2, MANF, COL14A1, PPP2R3A, ITPA, TRMT1L, APTX, DMTN, CPOX, UTP20, SLC38A2, ATRN, MCCC1, HEBP2,
CTDSP2, NDUFAF3, YBX3, TRAF7, LMO2, TACC1, MAOA, LAMA2, LTA4H, RASSF6, CBX1, CHRNA6, KLHL24, MANBAL, DOK1, ARPC5, NRBF2, SNX9, LEMD2, DPY19L1, CNRIP1, ELMO2, NFU1, CERS2, FYRD1,
MBOAT1, NSUN4, FLCN, TMOD3, DKC1, ECHS1, MAPK3, STON2, CR1L, PLSCR1, TMX1, MAOB, IFT43, FCHSD2, TLCD1, ITIH2, FBXO4, PRDX3, MRPS31, GRIPAP1, TUBGCP4, SMIM8, ACVR2A, BNIP3L, DGKA,
TMEM203, CCDC125, KDELR3, FBXL5, COL5A2, PGAM1, COL4A1, CDIP1, RBBP7, TBC1D9B, NCAPH2, PRKAG1, PRRX2, SFXN5, RAB32, CST3, NID2, CWC27, RBM11, PELI1, MYADM, LRRK1, MEX3D, DDX6, CDK11A,
OPTN, ARL4A, KCTD4, YTHDF2, MTIF2, ARFIP2, JOSD2, RNF115, SNX16, CHKB, PGRMC1, COX6A1, SH3BGRL3, SEC62, DCUN1D5, GLIPR1, ANKFY1, KLC2, USO1, SSR2, YBEY, VCPKMT, ERMARD, WBP11, KCNH3,
ARMC1, NOC4L, TRNAU1AP, SEPHS1, RNASEK, LRRC17, NGLY1, PRSS23, PSMA1, RHPN2, KIAA1217, OLFML2A, KIF18B, SLC25A17, CLCN3, ZNF189, PGM1, FMR1, SLC25A13, GSTO1, SLC35E3, PCSK6, MTCH2, UBR1, PDGFRA,
COPG1, CCNF, JADE1, SAT2, EIF4E3, NECAP1, RAP2A, TCEAL9, ZNF652, ATP6V1H, ICE1, RIOK2, RABL6, TFG, NDUFB10, TPBG, PHIP, RFX4, HIRIP3, TIMP2, SPNS1, ST7, SCFD2, GNE, RGS8

Decreased expression (300):
OXSR1, SERTAD4, EXOC3L2, RLIM, TMEM51, RASL12, RFWD3, TBC1D22A, PPP5C, FCGBP, ERLIN2, INSR, TUSC3, PPP2R1B, ZW10, PARP1, C2CD2, FASTKD5, EXOC2, TM2D1, ARPC1A, CDIPT, WFIKKN1, GLG1, TIMM23,
TSPAN15, IFT140, TMA16, JAG1, PFDN2, TEX14, PCBP1, RCBTB1, GCN1, TTC22, FRMD6, UPF2, SRPK2, MSRB2, SELENOW, ZNF830, PAFAH1B3, SNAPC2, THADA, NKAIN3, TEFM, ARID1B, NXPE3, LRCH4, PEX26,
AP5B1, ICOS, RPA1, RNF26, SLC3A2, ECH1, PPME1, MMGT1, OLFM1, WIPI1, HNRNPC, NELFA, GABPB1, TSEN2, ZC3H11A, ZFC3H1, ZDHHC3, CDX2, GART, PTGR1, GAA, ATP11B, HHIPL1, SPRY4, BSDC1,
SCMH1, GMIP, CFAP184, CTNNBL1, MAGIX, ABTB2, GNPTG, POLM, SMARCB1, ACSF3, MSX1, PDCD7, CEP20, MRRF, SNX6, CAPN1, KARS1, IGBP1, GARIN5A, WARS1, NAXD, RNF217, PDE7A, ASF1B, NDUFV3,
ACTR10, CNN1, KAT7, PTBP1, TKT, DDHD1, NAGK, NKAP, METTL25B, STIM1, TMOD4, RPP30, LYPD3, GABARAPL1, QSOX1, LHFPL2, DTD1, MINK1, CTNND1, TSPAN9, STT3B, PSMG2, FAM13B, STRADA, SRC,
TEAD2, PARG, C1QTNF5, SUMF2, CNOT1, SAYSD1, ZNF180, KIFAP3, AAR2, DLG4, PROKR1, TPGS2, IL18BP, UBAC1, GRWD1, KLHL8, LYRM9, PEF1, TAS2R41, COPS7B, VPS39, NUB1, MCM3AP, ZNRF2, MEP1A,
ZNF354A, COMMD8, GOLGA2, SPATS2, TJAP1, CKM, ZBTB22, RPUSD4, PSME3, ADRA1B, SOCS6, HSD17B4, RNF167, SCLY, PSMG1, PRCC, BCL2L13, TMCC2, DNAJB11, NF1, C2CD2L, GAB1, SNRNP48, SYS1, AP3B1,
GOLM1, TEN1, HELB, HSPD1, WDR73, TMEM41B, KBTBD4, ABCD1, GRHPR, GTF2H4, RFC3, KHDRBS3, EI24, MFSD11, DUSP11, HDDC2, CAMKV, CD79B, ATG4D, NIPAL2, PPIL2, FES, WDPCP, GIPC3, PLPP6,
CIAO3, POLD2, MTRR, MAPKAPK3, ELMO1, DYNLT2B, CLCC1, ALPI, TRMT6, DDX51, KATNB1, CADPS2, GFER, MRPL55, PIGO, STX8, SDAD1, PHF7, UBE2J1, MRPL2, NEMF, HDAC7, SMPDL3B, ATCAY, TLR7,
KDM3B, ZBTB24, CHCHD7, ACIN1, CANT1, RBM22, ZHX2, IHH, PURG, EXOC3, SDSL, TMEM106C, ACP2, BDH2, GET4, OXNAD1, CNKSR3, TAB1, GNAS, AHDC1, TMEM74B, RETREG2, ICE2, GTF3C3, TPST2,
B4GALT4, PTCD3, MRM3, USPL1, RNF43, ESR1, YPEL2, SCCPDH, ALK, NFE2L1, UPF3B, DNAJA2, PEMT, GJA1, FABP3, TMEM101, PHB1, GLE1, WNK4, FAM20C, DUT, WDR81, TMEM178B, MSRB1, ACO2,
HNRNPM, RAD52, MED10, AKAP8, EXOC6B, DEK, CCAR2, ANKRD46, ZNF142, PTPRA, LSM7, ARHGEF11, NUP188, ELP6, WASHC1, MYO5B, IL2RG, AAGAB, POGZ, CDC37, MYPOP, RANBP6, EED, UTP3, SMARCAL1

Study: GSE20358
Link: http://www.ncbi.nlm.nih.gov/geo/query/acc.cgi?acc=GSE20358
